# FHL1

Organism: Homo sapiens
Source: Harmonizome dataset LINCS L1000 CMAP CRISPR Knockout Consensus Signatures
Set type: gene perturbation
Association: gene-gene associations by differential expression of gene A following perturbation of gene B
Measurement: gene expression by L1000 assay

four and a half LIM domains 1. This gene encodes a member of the four-and-a-half-LIM-only protein family. Family members contain two highly conserved, tandemly arranged, zinc finger domains with four highly conserved cysteines binding a zinc atom in each zinc finger. Expression of these family members occurs in a cell- and tissue-specific mode and these proteins are involved in many cellular processes. Mutations in this gene have been found in patients with Emery-Dreifuss muscular dystrophy. Multiple alternately spliced transcript variants which encode different protein isoforms have been described.[provided by RefSeq, Nov 2009] (NCBI Entrez Gene Database, 2273)

Increased expression (250):
PFKP, REEP1, LYZ, EPCAM, DNAJA3, PIP, LTF, CITED2, KRT7, PLK2, CRIP1, SORBS2, FCN1, SOX9, GUCY1A1, GREM1, CD36, ITGAM, ALCAM, AGR2, PLAAT3, STC2, AQP9, IFI30, AZGP1,
FGF13, MTCL1, FOSB, STK10, S100A12, OGFRL1, LGALS2, KIF20A, ATG3, C5AR1, SERPINI1, APOLD1, HMGCS2, MYBPC1, MB, NUSAP1, TMSB15A, HEXB, EZR, DYSF, PLBD1, CLEC7A, H2AC8, BIRC3, PDLIM3,
ANXA3, HPRT1, DUSP1, SPINT2, PLOD2, DNAJA1, HSPB8, RAD23B, PHLDA1, SLC25A46, CYBB, LEF1, FGR, MMP9, IL1RN, TNFAIP2, ZNF652, HECA, ENC1, MAP4K4, APOBEC3B, TTN, MAP7, FXYD5, HSD11B1,
ACSL1, NLRP2, IL6ST, CLDN4, CSTA, COL4A2, KLF2, PXDN, MGAM, FABP4, ACTA1, BASP1, VNN1, SCGB1D2, TSC22D2, SLC38A2, G0S2, NEU1, ARF3, REEP5, FHL1, COL10A1, ITGA5, FBXL5, CCDC92,
FN1, H1-2, CD200, CRISP3, LY75, ARGLU1, SLC4A4, CD83, UGT2B28, MLF1, LOXL2, PTGES, POLG2, MNDA, RRM2, ERAP2, NIBAN1, CD14, RER1, CENPU, ZBTB18, GNG11, HMGB2, BEX1, SET,
APMAP, ELF5, H2BC5, FIS1, SLN, ABCC4, BIRC2, MANSC1, MYBL1, TSPAN6, BICC1, PROM1, TPK1, RGS1, CORO1C, OXSR1, MFAP3L, EPAS1, PXDC1, PEA15, PCTP, CD86, NID2, GUCY1B1, TFEC,
CHMP4A, TYMS, TRIB2, ZNF721, TBC1D9, GRN, NPR3, VCAN, B3GALNT1, RGCC, RDX, MLPH, TFAP2C, PDLIM5, SLC1A3, FGL2, F5, EIF5A, FCER1G, SLC3A1, ARL6IP1, GATM, ZBTB35, CTSS, NPM3,
RAP2B, PCNA, FABP7, KLF9, TSPAN13, LONP2, H2AZ1, DENND5A, DACT1, PDGFC, SOD2, FRY, LEPR, PDE4DIP, LRRC1, SLC7A7, TOB1, KYNU, ACTC1, CLEC4A, ESM1, SLC2A3, SMARCA2, ARG1, LYST,
ACAN, CCL17, KLF4, HACD1, ERBIN, ZNF302, CHAC1, LDOC1, SMYD2, PDZK1, S100A8, PLXNC1, COBL, POLE3, NMRK1, SH3BGRL, COL11A1, COMMD4, FXYD2, ANO1, ACLY, CEACAM8, ATP8A1, ZWINT, ATF3,
DIAPH1, RAB29, CHI3L2, GYG1, CCNG2, ADAM12, AK4, PRKAR2B, AP2M1, NUPR1, CHST15, JAK2, SLC5A6, SH3BP4, CDC42, OGT, VPS37B, CTSA, TTC17, ICAM2, SCN3A, TAPBPL, CSAD, CHST2, ATG101

Decreased expression (250):
SELENOP, TXNDC9, IFI27, IGFBP2, CXCL14, AKR1B10, IFITM1, CLIC5, CXCL1, FCGBP, TGFBR3, A2M, CD320, AQP1, PLTP, UGDH, AHNAK2, SCGB1A1, SERPING1, CEACAM7, IFIT1, PI3, JAG1, HSPA2, IFI44L,
CNTN1, ETV5, FGFBP1, TRIM22, WT1, UCHL1, FABP1, BLTP2, MX1, MMP10, SLC26A2, SELENBP1, SRPX, ABCB1, MATN2, APOD, MEN1, ATP10B, MXRA5, SPON1, AKR1C1, RNH1, PNMA8A, CXCL6, IFIT3,
FAM3C, LGALS3BP, SEMA4C, KRT6A, CEMIP, TMEM131, KRT20, SEPTIN10, KRT5, ZFP36L2, CREB3L2, INAVA, PLAT, MX2, CLCA1, ST6GAL1, GPX2, LAMB1, AKR1C2, EIF5B, CA12, HPGD, PTN, MAL, SPEN,
MT1G, HSD17B11, CD74, CCND2, MUC2, TUBB2B, PRKD3, C3, CEACAM5, CD9, LTBP4, CXCL12, C14orf132, FABP5, SEMA5A, ZIC1, MT1HL1, SCNN1A, LSM5, NFASC, COG2, ESR1, XIC, TNC, LRRC17,
MT1E, LEFTY1, PIGR, OAS1, SUPV3L1, DLD, BPIFA1, FGB, MAPKAPK2, GAS1, EMX2, MUC4, ABCA8, MFAP4, SERPINB3, TIMP3, IFI44, FGF9, NSG1, AGPAT5, NOX1, XK, PPP2R5E, CLCA4, HSPA13,
ASCL1, PGAP1, ARHGEF3, DNASE1L3, WWTR1, NEFH, ABCA1, SPRY4, CCN2, MUC13, CALCA, PTGDS, UBR7, C1QB, TBC1D16, RPP38, AHCYL2, FBN2, LGALS4, GIPC2, OXA1L, IL1R1, ZBED2, PODXL, OBSL1,
CTSC, CHD7, ME1, GPA33, APH1A, CCL20, DST, DDX60, MFAP2, ISG20, FASTKD5, ISOC2, DNAJB9, TGFBR2, CRYBG1, MT1H, DNAJC12, ZBTB16, SYBU, SEMA3B, CDYL, NEFM, AOC1, GATA6, OASL,
DENND2B, AQP8, EDN3, CRABP2, CHGB, CFD, HEPH, SUCLG2, ETHE1, EPS8L2, KRT6B, SPRY2, HOXB5, PARD3, FBLN5, FAM107A, LRRC19, MT1M, AGT, HEATR1, MOXD1, OLFM4, TNKS, BMPR1A, SORBS3,
LUM, IGFBP6, IRF7, AFF1, MBOAT7, HERC5, ZBTB1, AP5M1, UBE2L6, BAX, OLFM1, NBPF10, UGT2B17, SOSTDC1, KLK10, PLSCR4, CEP15, PRDX2, SERPINF1, LIF, SEMA3C, TCL1A, AGRN, FUT8, NAT1,
SLC47A1, GRWD1, PABPC3, AQP3, OAS2, NCAM1, RIMS3, MREG, FLRT3, C1S, ACKR1, STAB1, OLFML3, PLXNA1, TACC2, ITM2C, PTPRZ1, DHCR24, SPOCK2, CELF2, DYNC1H1, JAM2, CLTB, SERPINB4, MT1F

Link: https://ncbi.nlm.nih.gov/gene/2273
